Organism: Homo sapiens
Source: Harmonizome dataset Tahoe Therapeutics Tahoe 100M Perturbation Atlas
Set type: drug perturbation
Association: gene-drug perturbation associations by differential expression of gene following drug perturbation
Measurement: gene expression by RNA-seq

Increased expression (100):
- ELF3 (E74 like ETS transcription factor 3)
- TPT1 (tumor protein, translationally-controlled 1)
- SERINC5 (serine incorporator 5)
- B4GALT5 (beta-1,4-galactosyltransferase 5)
- ZNF292 (zinc finger protein 292)
- BACE2 (beta-secretase 2)
- LIMA1 (LIM domain and actin binding 1)
- RNF149 (ring finger protein 149)
- FNIP2 (folliculin interacting protein 2)
- ERRFI1 (ERBB receptor feedback inhibitor 1)
- DSCAM (DS cell adhesion molecule)
- PLAUR (plasminogen activator, urokinase receptor)
- NFAT5 (nuclear factor of activated T cells 5)
- RPS6 (ribosomal protein S6)
- MXI1 (MAX interactor 1, dimerization protein)
- EGLN3 (egl-9 family hypoxia inducible factor 3)
- HMGB2 (high mobility group box 2)
- HSP90AA1 (heat shock protein 90 alpha family class A member 1)
- MYH9 (myosin heavy chain 9)
- TNRC6B (trinucleotide repeat containing adaptor 6B)
- TOP2A (DNA topoisomerase II alpha)
- ARL6IP1 (ARL6 interacting reticulophagy regulator 1)
- UGCG (UDP-glucose ceramide glucosyltransferase)
- ANP32B (acidic nuclear phosphoprotein 32 family member B)
- PFKFB3 (6-phosphofructo-2-kinase/fructose-2,6-biphosphatase 3)
- CSNK1A1 (casein kinase 1 alpha 1)
- KLHL24 (kelch like family member 24)
- RPS3 (ribosomal protein S3)
- SET (SET nuclear proto-oncogene)
- HNRNPU (heterogeneous nuclear ribonucleoprotein U)
- SH3RF1 (SH3 domain containing ring finger 1)
- NPM1 (nucleophosmin 1)
- PTBP3 (polypyrimidine tract binding protein 3)
- TMED2 (transmembrane p24 trafficking protein 2)
- ENOX1 (ecto-NOX disulfide-thiol exchanger 1)
- PTPN1 (protein tyrosine phosphatase non-receptor type 1)
- PTMA (prothymosin alpha)
- EREG (epiregulin)
- FAT1 (FAT atypical cadherin 1)
- DDIT4 (DNA damage inducible transcript 4)
- ERBB3 (erb-b2 receptor tyrosine kinase 3)
- OARD1 (O-acyl-ADP-ribose deacylase 1)
- TMEM51 (transmembrane protein 51)
- EIF3A (eukaryotic translation initiation factor 3 subunit A)
- KLF6 (KLF transcription factor 6)
- DENND4C (DENN domain containing 4C)
- SGK1 (serum/glucocorticoid regulated kinase 1)
- ACSL3 (acyl-CoA synthetase long chain family member 3)
- MAP4K4 (mitogen-activated protein kinase kinase kinase kinase 4)
- GBP2 (guanylate binding protein 2)
- EEF2 (eukaryotic translation elongation factor 2)
- CDK19 (cyclin dependent kinase 19)
- STK24 (serine/threonine kinase 24)
- IST1 (IST1 factor associated with ESCRT-III)
- SENP2 (SUMO specific peptidase 2)
- SYF2 (SYF2 pre-mRNA splicing factor)
- STS (steroid sulfatase)
- CHD1 (chromodomain helicase DNA binding protein 1)
- DNM2 (dynamin 2)
- KPNB1 (karyopherin subunit beta 1)
- ZBTB43 (zinc finger and BTB domain containing 43)
- ANP32A (acidic nuclear phosphoprotein 32 family member A)
- HNRNPH1 (heterogeneous nuclear ribonucleoprotein H1)
- HS2ST1 (heparan sulfate 2-O-sulfotransferase 1)
- BNIP3L (BCL2 interacting protein 3 like)
- TPR (translocated promoter region, nuclear basket protein)
- TCF25 (TCF25 ribosome quality control complex subunit)
- TPM3 (tropomyosin 3)
- DHRS3 (dehydrogenase/reductase 3)
- ZC3H13 (zinc finger CCCH-type containing 13)
- SRSF5 (serine and arginine rich splicing factor 5)
- LMTK2 (lemur tail kinase 2)
- TIAL1 (TIA1 cytotoxic granule associated RNA binding protein like 1)
- DSTN (destrin, actin depolymerizing factor)
- C6orf132 (chromosome 6 open reading frame 132)
- CREBRF (CREB3 regulatory factor)
- MAVS (mitochondrial antiviral signaling protein)
- RPL12 (ribosomal protein L12)
- SPTBN1 (spectrin beta, non-erythrocytic 1)
- PNISR (PNN interacting serine and arginine rich protein)
- EIF4B (eukaryotic translation initiation factor 4B)
- FTH1 (ferritin heavy chain 1)
- USP34 (ubiquitin specific peptidase 34)
- SBNO1 (strawberry notch homolog 1)
- HNRNPDL (heterogeneous nuclear ribonucleoprotein D like)
- PALS1 (protein associated with LIN7 1, MAGUK p55 family member)
- CLSTN1 (calsyntenin 1)
- KDM4B (lysine demethylase 4B)
- FZR1 (fizzy and cell division cycle 20 related 1)
- COTL1 (coactosin like F-actin binding protein 1)
- ARHGAP5 (Rho GTPase activating protein 5)
- STAG2 (STAG2 cohesin complex component)
- ST14 (ST14 transmembrane serine protease matriptase)
- GPATCH8 (G-patch domain containing 8)
- LURAP1L (leucine rich adaptor protein 1 like)
- DYNC1H1 (dynein cytoplasmic 1 heavy chain 1)
- IMMP2L (inner mitochondrial membrane peptidase subunit 2)
- CMPK1 (cytidine/uridine monophosphate kinase 1)
- RIPK2 (receptor interacting serine/threonine kinase 2)
- MKRN1 (makorin ring finger protein 1)

Decreased expression (100):
LMO7 GAPDH MBNL2 EGR1 EPSTI1 RUNX1 BTBD9 GMDS RIGI GCLC FOS DNAJC15 HSP90B1 EPHB2 SNTB1 GOLGB1 SLC12A2 PARP14 ANXA2 ZMYND8 UBC HLA-B MX2 P4HB LOC102724023
IRF1 FNDC3B HSPA5 EPS8 RRBP1 STAT1 NDRG1 EZR MORF4L2 PLSCR1 DNAJC3 LYZ PRKCA TRIM2 SPATA13 AGR2 B3GALT5 SP100 MX1 XAF1 CANX ANXA1 FOSB UFM1 CHST11
PARP4 MSI2 RNF213 RABGAP1L ATXN1 INTS6 H1-0 ZSWIM6 ANKRD10 ITGA6 MCU SCD LCN2 HMGCS1 CCNL1 RAB7A RSAD2 B2M STAT3 COG6 SYNE2 ARHGAP26 ATP11A ERO1A LOC112694756
SLC7A1 BLZF1 RBCK1 MECOM FOXP1 VOPP1 AP3B1 IFI27 MYO1E AKAP9 PABPC1 SLC7A11 FNDC3A JUN PDIA3 PERP HM13 AHNAK MEIS2 EFNB2 SERPINB1 ZC3HAV1 ZNRF3 TEAD1 UTRN

Set: Canagliflozin (hemihydrate)_COLO 205
Canagliflozin (hemihydrate) perturbation in COLO 205 cell line (Tahoe Therapeutics)
